interferon-y_human_keratinocyte_GDS4601_ligand:177
Homo sapiens, Enrichr library Ligand Perturbations from GEO

Study: GDS4601
Set type: genes differentially expressed after treatment with a ligand
Resource: http://www.ncbi.nlm.nih.gov/geo/

Up-regulated or higher (383):
ACE2, ACKR4, ADAMTSL4, ADM5, AIM2, AK4, ANO4, AP5B1, APOBEC3A, APOBEC3G, APOL1, APOL2, APOL3, APOL4, APOL6, ARHGAP20, ARK2N, ART3, ASS1, ATF3, ATP13A3, B2M, BAK1, BATF2, BDKRB2,
BST2, BTN3A1, BTN3A2, BTN3A3, C1R, C1S, C3, CAB39, CARD16, CARHSP1, CARINH, CASP4, CASP7, CBR3, CCDC125, CCDC134, CCDC186, CCDC68, CCK, CCL2, CCL20, CCL22, CCL5, CCL7, CCL8,
CCND1, CCNT1, CD274, CD40, CD47, CD74, CDC42EP3, CDH16, CEACAM6, CFB, CFH, CFHR1, CFL2, CH25H, CIITA, CITED4, CLDN7, CLIC2, CLIC5, CLTRN, CMPK2, CRCT1, CREM, CSNK1G1, CSRNP1,
CTSO, CTSS, CX3CL1, CXCL1, CXCL10, CXCL11, CXCL8, CXCL9, CYP2C18, CYTOR, DDX60, DDX60L, DHRS9, DPYD, DTX3L, DUOX2, ECM1, EDNRA, EHBP1, EIF4E3, ENC1, EPSTI1, ERAP2, ERP27, ESCO1,
ETS1, ETV7, EVA1C, FAM110C, FAM222A, FANCB, FBLN5, FBXL5, FBXO6, FCGR3B, FEM1C, FLT3LG, FMNL2, FYB1, G0S2, GAS2L3, GBP1, GBP1P1, GBP2, GBP3, GBP4, GBP5, GBP6, GCA, GEM,
GIMAP2, GPR37, GPRC5A, H2BC4, HAPLN3, HCAR3, HCP5, HLA-B, HLA-C, HLA-DMA, HLA-DMB, HLA-DPA1, HLA-DQA1, HLA-DQB1, HLA-DRA, HLA-DRB1, HLA-DRB5, HLA-DRB6, HLA-E, HLA-F, HLA-G, HLA-J, HSD17B2, ICAM1, ID1,
IDO1, IFI16, IFI30, IFI35, IFI44L, IFIH1, IFIT2, IFIT3, IFIT5, IL12RB2, IL15, IL15RA, IL18BP, IL1R2, IL32, IL6, IL6ST, INA, INPP1, IRF1, IRF2, ISG15, ISG20, ITGB6, ITPKC,
ITPRID2, JAK2, JUNB, KBTBD8, KCTD14, KDM7A, KLHDC7B, KLK6, KRT13, KRT18, KRTAP2-3, LAMP3, LAP3, LARP4, LBH, LGALS3BP, LGMN, LINC00520, LINS1, LIPH, LOC100133583, LOC100288781, LOC100505851, LOC100506979, LOC100507025,
LOC100507419, LOC100510495, LOC154761, LOC729083, LSM12, LY6E, LY75, LY96, LYN, LYPD5, MAB21L4, MAFF, MAN1A1, MAP3K8, MARCKSL1, MCUB, MEIS3P1, MIR503HG, MLKL, MMP1, MMP10, MMP12, MMP3, MOV10, MRGPRX3,
MSRB1, MUC1, MX1, MX2, MYCT1, NABP1, NBN, NFAT5, NFKBIA, NLRC5, NLRP10, NMI, NNMT, NOCT, NR2F2, NRIP1, NT5C3A, NUDCD1, OAS1, OAS2, OAS3, OASL, OTUD4, PALM2AKAP2, PARP12,
PARP14, PARP9, PAXIP1-AS2, PCGF5, PDCD1LG2, PDP1, PDZK1IP1, PHLDB2, PLA2G3, PLAAT4, PLAGL1, PLAT, PLAUR, PLPP4, PLSCR4, PMAIP1, PML, PRDM1, PSMB10, PSMB8, PSMB9, PSME1, PSME2, RAPH1, RARRES1,
RASA2, REEP1, RESF1, RGS17, RHBDF2, RIGI, RIPK2, RNASE7, RNF114, RNF19B, RNF213, RRAD, RSAD2, RTP4, S100A12, S100A7, SAA2, SAMD9, SAMD9L, SAMHD1, SBNO2, SCNN1B, SCNN1G, SCYL2, SEC24A,
SECISBP2L, SECTM1, SERPINB1, SERPING1, SFT2D2, SGPP2, SLAMF7, SLC12A7, SLC15A3, SLC22A5, SLC25A22, SLC25A28, SLC27A3, SLC44A3, SLFN12, SLFN5, SMG1, SNX16, SOCS1, SOCS3, SOD2, SP100, SP110, SP140L, SQOR,
STAT1, STEAP4, STING1, STX11, TAF13, TAP1, TAP2, TAPBPL, TARS3, TEAD4, TET2, TEX29, TGM5, TIMP2, TLCD2, TLR2, TLR3, TMEM140, TMEM158, TMEM217, TMEM255A, TMPRSS3, TNFAIP3, TNFAIP6, TNFRSF14,
TNFSF10, TNFSF13B, TOP1, TPRN, TRANK1, TRIB2, TRIM21, TRIM22, TRIM38, TSPAN1, TSPAN15, TYMP, UBA7, UBD, UBE2L6, UCA1, UHMK1, USP18, USP30-AS1, VAMP5, VEGFC, WARS1, WASHC4, WDR25, WFDC12,
XAF1, XRN1, ZFR, ZMYND15, ZNF114, ZNF165, ZNF267, ZNFX1

Down-regulated or lower (217):
ABHD14A, ACO1, ACTR3B, ADORA2B, AKR1C1, AKR1C2, AKR1C3, ALDH2, ALDOC, ANKRD35, ANLN, APCDD1, ARRDC3, ASF1B, AURKA, BEX1, BIRC5, BLM, BUB1B, CA12, CAVIN3, CCDC80, CCNA1, CCNA2, CCNB1,
CCNE2, CD109, CDC20, CDC25B, CDC45, CDC6, CDCA3, CDCA5, CDCA7, CDK1, CDKN3, CENPA, CENPE, CENPK, CENPM, CENPU, CENPW, CEP55, CERK, CHP2, CKAP2L, CKS1B, COL5A2, CSRP2, CXCL14,
CYP1B1, DANCR, DAPL1, DBF4, DDIAS, DEPDC1B, DEPDC7, DEXI, DKK1, DLEU1, DLGAP5, DTL, ECHDC3, EEIG2, EGFL6, EPB41L4A-AS1, EPHB6, EVA1A, FAM216A, FAM217B, FEN1, FLRT3, FLVCR1, FOXM1, FZD10,
FZD7, GCSHP5, GET1, GGH, GHR, GMNN, GNE, GPNMB, GSTA4, GSTM2, HADH, HJURP, HLTF, HMMR, HOXA9, HSF2BP, HSPA2, HTRA1, ID3, IGFBP3, IRS1, ITGB3BP, KANK4, KCNJ5-AS1, KIF11,
KIF14, KIF20A, KIF4A, KLRG2, LDHB, LGALS1, LMNB1, LNCAROD, LOC100129550, LOC100290215, LOC100506100, LOC101927164, LOC93622, LURAP1L, MAD2L1, MAGEH1, MAMDC2, MCEE, MCM10, MCM2, MCM3, MCM4, MCM5, MCM6, MCM7,
MKI67, MND1, NCAPD3, NCAPG, NCAPG2, NCAPH, NDC80, NDRG4, NEFL, NEK2, NEXN, NMRAL2P, NQO1, NRARP, NUDT11, NUF2, NUSAP1, ODC1, OIP5, OLFML2A, ORAI3, OSGEPL1, PAMR1, PAN2, PANK1,
PBK, PCAT6, PCLAF, PCNA, PCSK9, PCYOX1L, PFKM, PGAP4, PLA2G4A, PLA2G7, PLPP2, POGLUT2, POLE2, PRC1, PRIM1, PRPS1, PRTFDC1, PTHLH, PTPRZ1, PTTG1, RAB40B, RAD51AP1, RAD51C, RFC3, RFC4,
RFC5, RHNO1, RNASE4, RNASEH2A, RNF128, RRM1, RRM2, SACK1D, SCG5, SCN4B, SERPINB4, SHCBP1, SLC2A1, SNCA, SORL1, STEAP1, SULT1E1, TACC3, TCF19, TENM2, THBS2, THYN1, TIMM21, TK1, TLCD3A,
TMEM168, TMEM231, TMEM97, TOP2A, TP53AIP1, TPX2, TRIP13, TTK, TXNDC5, TYMS, TYRP1, UBE2C, UBE2T, WDR54, ZNF367, ZSCAN31, ZWINT
